Organism: Homo sapiens
Source: Harmonizome dataset NIBR DRUG-seq U2OS MoA Box Gene Expression Profiles
Set type: drug perturbation
Association: gene-drug perturbation associations by differential expression of gene following drug perturbation
Measurement: gene expression by RNA-seq

Increased expression (80):
- CCT7 (chaperonin containing TCP1 subunit 7)
- APRT (adenine phosphoribosyltransferase)
- THOC6 (THO complex subunit 6)
- RPS16 (ribosomal protein S16)
- MYL2 (myosin light chain 2)
- VPS28 (VPS28 subunit of ESCRT-I)
- NOL12 (nucleolar protein 12)
- PHGDH (phosphoglycerate dehydrogenase)
- C12orf57 (chromosome 12 open reading frame 57)
- ECI1 (enoyl-CoA delta isomerase 1)
- RPL37 (ribosomal protein L37)
- VAPA (VAMP associated protein A)
- PDXK (pyridoxal kinase)
- MRPL37 (mitochondrial ribosomal protein L37)
- DAD1 (defender against cell death 1)
- EIF3C (eukaryotic translation initiation factor 3 subunit C)
- DMKN (dermokine)
- CISD1 (CDGSH iron sulfur domain 1)
- PGP (phosphoglycolate phosphatase)
- RPL28 (ribosomal protein L28)
- NDUFA11 (NADH:ubiquinone oxidoreductase subunit A11)
- RPS5 (ribosomal protein S5)
- RRAGA (Ras related GTP binding A)
- LSM7 (LSM7 homolog, U6 small nuclear RNA and mRNA degradation associated)
- NT5DC2 (5'-nucleotidase domain containing 2)
- CDC123 (cell division cycle 123)
- PYCR1 (pyrroline-5-carboxylate reductase 1)
- DDIT4 (DNA damage inducible transcript 4)
- TBCB (tubulin folding cofactor B)
- NDUFA13 (NADH:ubiquinone oxidoreductase subunit A13)
- SLC3A2 (solute carrier family 3 member 2)
- NDUFA3 (NADH:ubiquinone oxidoreductase subunit A3)
- ZNRD2 (zinc ribbon domain containing 2)
- PPIB (peptidylprolyl isomerase B)
- CALR (calreticulin)
- LGALS1 (galectin 1)
- CTU2 (cytosolic thiouridylase subunit 2)
- PRRX2 (paired related homeobox 2)
- CDC20 (cell division cycle 20)
- HMGA1 (high mobility group AT-hook 1)
- EIF4EBP1 (eukaryotic translation initiation factor 4E binding protein 1)
- IL18 (interleukin 18)
- PFN1 (profilin 1)
- DNPEP (aspartyl aminopeptidase)
- RPS18 (ribosomal protein S18)
- SLC1A5 (solute carrier family 1 member 5)
- COX8A (cytochrome c oxidase subunit 8A)
- EIF5AL1 (eukaryotic translation initiation factor 5A like 1)
- RPS15 (ribosomal protein S15)
- NDUFS7 (NADH:ubiquinone oxidoreductase core subunit S7)
- RNF187 (ring finger protein 187)
- TPM2 (tropomyosin 2)
- EMP3 (epithelial membrane protein 3 (MAM blood group))
- PSMB3 (proteasome 20S subunit beta 3)
- APEH (acylaminoacyl-peptide hydrolase)
- CD81 (CD81 molecule)
- S100A9 (S100 calcium binding protein A9)
- SCAND1 (SCAN domain containing 1)
- SRMS (src-related kinase lacking C-terminal regulatory tyrosine and N-terminal myristylation sites)
- SEC61A1 (SEC61 translocon subunit alpha 1)
- ITGA3 (integrin subunit alpha 3)
- POLD2 (DNA polymerase delta 2, accessory subunit)
- HSD17B10 (hydroxysteroid 17-beta dehydrogenase 10)
- BAG6 (BAG cochaperone 6)
- TAGLN (transgelin)
- GET3 (guided entry of tail-anchored proteins factor 3, ATPase)
- WBP1 (WW domain binding protein 1)
- RPS28 (ribosomal protein S28)
- RPL18A (ribosomal protein L18a)
- CHAC1 (ChaC glutathione specific gamma-glutamylcyclotransferase 1)
- RPL37A (ribosomal protein L37a)
- SHANK3 (SH3 and multiple ankyrin repeat domains 3)
- FAM50A (family with sequence similarity 50 member A)
- ATP5F1D (ATP synthase F1 subunit delta)
- UBC (ubiquitin C)
- PAQR4 (progestin and adipoQ receptor family member 4)
- PSMC3 (proteasome 26S subunit, ATPase 3)
- KISS1 (KiSS-1 metastasis suppressor)
- NDUFB7 (NADH:ubiquinone oxidoreductase subunit B7)
- DDOST (dolichyl-diphosphooligosaccharide--protein glycosyltransferase non-catalytic subunit)

Decreased expression (166):
STMN1, INTS10, SNX12, METTL4, RPL12, TMSB4X, HSBP1, XRCC6, MMADHC, LETMD1, TOMM7, RPS20, TMEM106C, FAM168B, TMEM123, ZMIZ1, PCMT1, PFDN1, HNRNPAB, PCLAF, C8orf76, MAGEA8, CNIH1, DYNLL1, OCIAD1,
RPL23A, RPS8, RPS6, DR1, WAC, CALM2, CNOT8, COX6C, RBM3, BLMH, CCDC34, MTHFD2, RPS23, TYW2, YBX3, MTCH2, PIGV, PPA1, MORF4L1, ANXA5, PLIN2, CCT5, RPS4X, TPM1, TCP1,
HNRNPA2B1, TPT1, CHCHD2, SLC39A11, CLTC, RAN, SNRNP40, CMTM8, ZNF529, IFNGR1, CGRRF1, EID2, NCBP1, VTA1, SNAP29, ANKIB1, BTN3A3, JPT1, DDX17, RPL5, BEST1, PEX13, SLC39A9, RPS27A, SPPL3,
APOLD1, TAF7, HNRNPA1, UBAC1, DAZAP2, RPL6, NEK2, NBEAL1, ANAPC11, SRSF11, ATP6V0C, TTC38, DEDD, COA4, OSBPL10, KIAA0232, LRRC37B, PIK3R3, PSMA1, PITHD1, TMEM167A, RPS6KB1, FERMT2, GLO1, ZRANB2,
PCGF3, MRFAP1L1, UBE2E3, EXOSC3, LANCL1, ZNHIT3, HERPUD1, PRAME, NUDT16L1, BCAS2, SMIM19, PRPF39, TUG1, SHCBP1, MRFAP1, ATAT1, COX7A2, DSTYK, AKR1B1, C12orf75, NPM1, ARPC1A, PPFIA1, CLTA, TARDBP,
JPT2, TYMS, TEFM, MTCH1, ARIH1, BCL2L11, NEK7, MED19, HSPA13, GABARAP, ARL3, BAG2, CERS6, RNF11, MKRN2, CAP1, YWHAQ, ARL6IP1, GNPTAB, S100PBP, KDELR3, POLR1A, SF1, CDCA8, MAPK1IP1L,
RTF2, NDUFB2, MAGEA4, UBL4A, KLHL5, SPAG5, ZNF766, SYCP2, SMIM15, COPS2, CDH2, GNAI3, EIF3L, BNIP3, IPO11, AURKA

Gene set: CA-10-RU23_10uM
Dose=10uM, Biphenylindanone A, GRM2 agonist;mgluR2 Positive Allosteric Modulator targeting GRM2 (Novartis, 9868580)
Link: https://pubchem.ncbi.nlm.nih.gov/compound/9868580
